Organism: Homo sapiens
Source: CM4AI KOLF21J CRISPRi Gene Perturbation Atlas, Harmonizome

Up-regulated genes (220):
KLRF2, TSPAN32, MOB1A, KCNA6, INTS11, ERVFRD-1, SIX3, CAMTA1, PTP4A1, CDX2, KLHL8, SPRR1B, ACKR1, LYN, B3GNT8, VWA3B, CGB7, RASAL3, P2RY6, H2BC1, STING1, ITGB7, FBXO47, OR52A5, CYP27B1,
GFI1B, SEL1L2, RSPH6A, RGS21, PFKP, DUOX2, TMEM191B, SLC30A3, GUCA1C, GBP3, SERPINB4, RTF1, CLEC2A, HIPK4, IL6, OASL, GPR22, GTSF1, ABCA8, DPPA3, HEPN1, SPINK6, CNTNAP4, RHCG, C18orf63,
C9orf57, TSPAN8, AKAP3, MSANTD5, ST6GALNAC1, ISLR2, DNAAF4, MYOG, KIAA1191, GPR50, PPT1, OR6X1, DAW1, ACOT1, MBOAT4, CLEC3A, CFAP97D2, DRICH1, TPSD1, TFAP2A, SBK3, STAG1, NKX2-6, PCDH8, RELA,
GSDMC, LOC124906892, KCNN3, OR2AG1, PHF24, STKLD1, LY6S, SLFN12L, KCNA1, PDLIM7, TAS2R3, CYLC1, TMEM86A, CYP4Z1, APOL1, PCDHGB4, ASB4, LPO, IGIP, SERPINB11, SERPINA5, FOXC2, C2CD4A, SLC25A41, ZNF624,
CHD7, PRG4, GDF9, HBD, PSMD12, NPIPB8, CNTN3, KRT72, ADAMTS18, ELOVL3, ESAM, UGT1A7, OR5B2, FGF21, ZSWIM2, SLITRK1, CD79A, CRYBB3, CDHR3, ACYP2, LYAR, PI16, APOBEC3H, IL12RB1, CACNA1H,
TG, ZBED6, CALCA, TMPRSS11A, CXorf58, AKR7A3, ELOVL4, EFNB3, SNAI2, OTOG, PROP1, MUC5B, LDHAL6B, IGFL2, BCLAF1, OR5H2, SERINC4, S100A9, THEM5, ALB, TEX48, TMCO2, OR2T8, BPIFB1, ACTL10,
MAPK11, GALNT13, ANKRD45, KLK6, AQP1, SH3TC1, RHPN1, PRND, BTNL9, PRG2, EBF2, DDX53, GSTM5, CYP3A43, SH3BP2, FCMR, ZNF366, EFCAB3, DAO, PCDHB1, PLIN1, GCGR, STK35, JCHAIN, CIMAP1A,
CIROP, OR52N2, RGR, LMNTD1, ADAMTSL1, MAGEB1, PCDHB16, IRAG1, SLC6A1, OR2A1, LRRC38, BMF, GALP, KRT80, GPR179, CLDN3, ASIC4, OLAH, MC5R, OAS3, ESPNL, SWT1, ADAP1, NAA11, LY6K,
TXNDC16, CXCL16, P2RX2, IL36R, WEE2, GSN, TUBA1B, LENG1, MUC22, TMEM235, FTSJ1, FARSA, SLC22A14, SOX9, CHST2, SPEM1, SIGLEC1, PCDHAC2, KPNA2, RASSF10

Silenced gene: YIPF3
